Gene list: Hypoxic Inflammatory Renal Injury GSE70544 3
Species: Homo sapiens
Database: Enrichr library RNAseq Automatic GEO Signatures Human
Study: GSE70544
Set type: genes differentially expressed between conditions of a GEO RNA-seq study

Up-regulated or higher (250):
AC093063.2, ACSL5, ACTL8, ADAR, AL078584.1, ALPK1, ANO4, APOBEC3F, APOL1, APOL2, APOL4, APOL6, ARID5A, ASPHD2, ATF3, ATP10A, BACH1, BATF2, BLZF1, BMAL2, BTN3A3, C19orf12, C1S, C21orf91, C3,
CARINH, CASP4, CCBE1, CCDC68, CCL5, CCNL1, CD274, CD40, CD47, CD7, CD74, CFB, CIITA, CKAP4, CMPK2, CMTR1, CNDP2, CR1L, CSF1, CTSS, CX3CL1, CXCL10, CXCL11, CXCL16, CXCL9,
CYLD, CYP27B1, DAPP1, DDX60L, DENND5A, DHX58, DOP1A, DTX3L, DYNLT1, EDN1, EDNRA, EHD4, ENTREP3, EPSTI1, ETV7, FAM177A1, FAM8A1, FAS, FBXO6, FMNL2, GBP1, GBP1P1, GBP2, GBP3, GBP4,
GBP5, GCH1, GOLM1, GRAMD2B, GSTK1, GTPBP1, HAPLN3, HELZ2, HERC5, HK1, HLA-DOB, HLA-E, HLA-F, HLA-V, HSH2D, ICAM1, IDO1, IFI16, IFI35, IFI44, IFIH1, IFIT1, IFIT2, IFIT3, IFIT5,
IFNAR2, IL10RA, IL15RA, IL18BP, IL32, IL4I1, IL6, IL7R, INPP1, IRF1, IRF2, ISG15, ISG20, ITK, ITPRIP, JAK2, KARS1, KIAA0040, KIAA1217, KLF4, L3HYPDH, LACTB, LAMP3, LAP3, LAYN,
LGALS17A, LGALS8, LYN, MAML2, MLKL, MMP25, MOB3C, MX1, MX2, MYD88, N4BP1, NAV2, NBN, NCEH1, NCOA7, NEDD9, NEURL3, NFE2L3, NFKB1, NFKBIA, NIPAL4, NMI, NOCT, NR3C1, NRG1,
NRP2, NUB1, NUDCD1, OAS2, OAS3, OASL, OLR1, OPTN, OR2I1, PARP12, PARP14, PARP8, PARP9, PDCD1LG2, PDZK1IP1, PHF11, PIK3AP1, PLA2G4C, PLAUR, PLSCR1, PMAIP1, PML, PNPT1, PPA1, PSMB8,
PSMB9, RAB8B, RASGRP3, RBCK1, RELA, RHBDF2, RIGI, RIPK2, RIPOR2, RMC1, RNF114, RNF24, RSAD2, RTP4, S1PR3, SAMD9, SAMD9L, SAMHD1, SAT1, SEC16B, SECTM1, SEPTIN4, SERPING1, SIX1, SLAMF8,
SLC12A7, SLC15A3, SLC1A3, SLC25A28, SLC30A7, SLFN5, SMTNL1, SOD2, SP100, SP110, SSTR2, STAP2, STARD5, STARD8, STAT2, STAT5A, TAP1, TAP2, TAPBP, TBX3, TDRD7, TENT5A, TESK2, TEX29, THSD1,
TLR2, TMEM140, TNC, TNF, TNFAIP3, TNFRSF8, TNFRSF9, TNFSF10, TRAFD1, TRANK1, TREX1, TRIM21, TRIM22, TRIM38, TRIM5, TRIM69, UBD, UBE2L6, USP18, WARS1, XAF1, XPNPEP1, ZFYVE26, ZNF267, ZNFX1

Down-regulated or lower (250):
ABCA2, ABHD15, ABHD4, AC007192.4, AC240274.1, ACACB, ADAM22, ADGRA3, ADGRL1, AIF1L, AK5, ALDH1A3, ALPP, AMIGO1, ANTXR1, APPL2, ARHGAP18, ARHGAP24, ARPIN, ARVCF, ASIC1, ASPNAT, ATPSCKMT, B4GAT1, BDH1,
BHMT2, BMF, BRF1, BRI3BP, C1D, C1QL4, C22orf46P, CASTOR2, CASTOR3P, CAT, CBS, CBX2, CCDC198, CD24, CDH3, CELSR2, CENPV, CEP131, CEP68, CERK, CGN, CHDH, CLGN, CMTM4, CNNM3,
CORO6, CRB3, CSDC2, CTDSPL, CYBRD1, DAGLB, DHFR2, DHRS11, DNAJC12, DNAJC22, DNM1, DOCK5, DSTYK, ECEL1P2, EEIG2, ELFN2, ENHO, EPOR, ERBB3, ERFE, ERP27, EVPL, F2R, FAABTP, FAM168B,
FAM171A2, FAM78A, FECH, FGFR2, FGFR3, FGFR4, GAMT, GCHFR, GCSH, GDF11, GET1, GLP2R, GLT8D2, GPC1, GPER1, GPRASP2, GRAMD4, GTF2IP1, GTF2IP4, GXYLT2, HOXC4, HSPA12A, HTR1D, IL17RB, INSR,
INSYN2B, IQSEC1, ITPKB, JADE1, JRK, KANK2, KCNC1, KLHL4, LLGL2, LONRF2, LSM12P1, MANSC1, MAP3K12, MEGF9, MEST, MGAT5B, MINDY1, MIR1915HG, MMP11, MMP15, MMP24, MSI2, MTARC1, MTSS2, MXD4,
MYCL, MYLK, MYO7A, NBPF1, NECAB3, NECTIN1, NEK6, NF2, NHERF4, NID2, NPTXR, NT5DC2, OBSCN, OBSL1, OGDHL, OTULINL, P2RX6, PACSIN3, PADI3, PAGR1, PCMTD2, PCSK9, PCYOX1L, PDGFC, PDGFRB,
PDK2, PDZD8, PDZK1, PECR, PIANP, PIERCE2, PIEZO2, PIGX, PIP5KL1, PITPNM3, PLXND1, PNMA8A, PPP1R13B, PPP1R3E, PRIM1, PRTG, PRXL2B, PTCH1, RAB40B, RASL10B, RCN2, REEP1, REEP2, RGS3, RHOBTB2,
RIMBP3, RITA1, RNF157, S1PR1, S1PR5, SAC3D1, SACK1A, SAPCD2, SCAMP5, SDC2, SEC14L6, SEMA5B, SEMA6B, SEPHS1, SEPTIN5, SGK2, SHMT1, SLC12A6, SLC22A2, SLC25A10, SLC25A29, SLC26A2, SLC2A11, SLC35E2B, SLC40A1,
SLC43A1, SLC46A3, SLC4A8, SMIM10, SMO, SMTNL2, SNX18, SORL1, SPTBN2, STAC2, STAG3, SUMF1, SYNGR1, TACC2, TCFL5, TFDP2, TGFA, THEM6, TLE2, TM7SF2, TMC3, TMCC2, TMOD2, TMT1A, TMT1B,
TMTC4, TNS2, TOX2, TPCN1, TRAK2, TRIM2, TRIM45, TSPAN12, TSPAN6, TUB, TUBA5P, TUBB4A, TYRO3, UCP2, ULK1, UNC119B, VSIG10, WNT2B, YPEL3, ZBED2, ZBED3, ZBTB8B, ZFYVE9, ZMYND11, ZNF362
